Gene set: CPC018 MCF7 6H-sib 1893-10.0
Species: Homo sapiens
Database: Enrichr library LINCS L1000 Chem Pert
Set type: genes differentially expressed after treatment with a drug or compound
Resource: https://clue.io/

Up-regulated or higher (70):
- NMT1 (N-myristoyltransferase 1)
- GTF2E2 (general transcription factor IIE subunit 2)
- BAHCC1 (BAH domain and coiled-coil containing 1)
- NRF1 (nuclear respiratory factor 1)
- ARFRP1 (ARF related protein 1)
- H2BC8 (H2B clustered histone 8)
- IFNA2 (interferon alpha 2)
- APOE (apolipoprotein E)
- CACNA1I (calcium voltage-gated channel subunit alpha1 I)
- KCNMA1 (potassium calcium-activated channel subfamily M alpha 1)
- DLEC1 (DLEC1 cilia and flagella associated protein)
- BMP3 (bone morphogenetic protein 3)
- GH1 (growth hormone 1)
- MPC2 (mitochondrial pyruvate carrier 2)
- DRD1 (dopamine receptor D1)
- EIF4E2 (eukaryotic translation initiation factor 4E family member 2)
- P4HTM (prolyl 4-hydroxylase, transmembrane)
- ADH5 (alcohol dehydrogenase 5 (class III), chi polypeptide)
- ARHGAP25 (Rho GTPase activating protein 25)
- AHR (aryl hydrocarbon receptor)
- CARD8 (caspase recruitment domain family member 8)
- CDC6 (cell division cycle 6)
- ENTPD4 (ectonucleoside triphosphate diphosphohydrolase 4)
- SPACA9 (sperm acrosome associated 9)
- OPCML (opioid binding protein/cell adhesion molecule like)
- HYOU1 (hypoxia up-regulated 1)
- DGCR6L (DiGeorge syndrome critical region gene 6 like)
- JMJD7 (jumonji domain containing 7)
- H2AC11 (H2A clustered histone 11)
- CPSF7 (cleavage and polyadenylation specific factor 7)
- AKT3 (AKT serine/threonine kinase 3)
- FAH (fumarylacetoacetate hydrolase)
- PKP3 (plakophilin 3)
- ENC1 (ectodermal-neural cortex 1)
- CCDC25 (coiled-coil domain containing 25)
- NRSN2 (neurensin 2)
- ADCK2 (aarF domain containing kinase 2)
- DYRK2 (dual specificity tyrosine phosphorylation regulated kinase 2)
- HSPG2 (heparan sulfate proteoglycan 2)
- BRD4 (bromodomain containing 4)
- ZNF329 (zinc finger protein 329)
- DDB2 (damage specific DNA binding protein 2)
- STXBP1 (syntaxin binding protein 1)
- TSPAN3 (tetraspanin 3)
- SH3BP5 (SH3 domain binding protein 5)
- ABCA6 (ATP binding cassette subfamily A member 6)
- ELAVL2 (ELAV like RNA binding protein 2)
- RECK (reversion inducing cysteine rich protein with kazal motifs)
- P2RY2 (purinergic receptor P2Y2)
- HTR5A (5-hydroxytryptamine receptor 5A)
- EIF3B (eukaryotic translation initiation factor 3 subunit B)
- NAXD (NAD(P)HX dehydratase)
- RBCK1 (RANBP2-type and C3HC4-type zinc finger containing 1)
- FAM163A (family with sequence similarity 163 member A)
- ATP2A3 (ATPase sarcoplasmic/endoplasmic reticulum Ca2+ transporting 3)
- ARL4A (ARF like GTPase 4A)
- WASHC3 (WASH complex subunit 3)
- C6orf62 (chromosome 6 open reading frame 62)
- APOL1 (apolipoprotein L1)
- SND1-IT1 (SND1 intronic transcript 1)
- UBQLN2 (ubiquilin 2)
- ALOX5AP (arachidonate 5-lipoxygenase activating protein)
- KLRC3 (killer cell lectin like receptor C3)
- PKIG (cAMP-dependent protein kinase inhibitor gamma)
- ASAP3 (ArfGAP with SH3 domain, ankyrin repeat and PH domain 3)
- ATP2B2 (ATPase plasma membrane Ca2+ transporting 2)
- GNL3L (G protein nucleolar 3 like)
- DTL (denticleless E3 ubiquitin protein ligase adapter)
- ABCA5 (ATP binding cassette subfamily A member 5)
- NOP14-AS1 (NOP14 antisense RNA 1)

Down-regulated or lower (58):
ACO2, AGK, ALDH9A1, ALDOA, ANKRD10, APOC1, APRT, ARHGAP6, ATP2A3, ATP2C1, BCAM, BTNL2, CALU, CAPNS1, CHKB, CLEC1B, COL4A3, COPS8, CSF3R, CUL9, DBI, DDX4, DICER1, DNAH17, FBXO21,
FOXF1, HNRNPH2, IDH2, IFT74, INTS9, IRS4, ITCH, ITGB5, MPZL1, NET1, NOX4, NPY4R, NR4A2, PLXNB2, PRDX6, PTMA, S100A13, SMNDC1, SPATA6, STUB1, SYNRG, TAPBPL, TERF2IP, TJAP1, TOX4,
TSPAN6, WASHC4, WASHC5, ZNF365, ZNF783, ZNHIT2, ZSCAN12, ZYX
